Gene set: GSTM5
Species: Homo sapiens
Database: Harmonizome dataset LINCS L1000 CMAP CRISPR Knockout Consensus Signatures
Description: glutathione S-transferase mu 5. Cytosolic and membrane-bound forms of glutathione S-transferase are encoded by two distinct supergene families. At present, eight distinct classes of the soluble cytoplasmic mammalian glutathione S-transferases have been identified: alpha, kappa, mu, omega, pi, sigma, theta and zeta. This gene encodes a glutathione S-transferase that belongs to the mu class. The mu class of enzymes functions in the detoxification of electrophilic compounds, including carcinogens, therapeutic drugs, environmental toxins and products of oxidative stress, by conjugation with glutathione. The genes encoding the mu class of enzymes are organized in a gene cluster on chromosome 1p13.3 and are known to be highly polymorphic. These genetic variations can change an individual's susceptibility to carcinogens and toxins as well as affect the toxicity and efficacy of certain drugs. Diversification of these genes has occurred in regions encoding substrate-binding domains, as well as in tissue expression patterns, to accommodate an increasing number of foreign compounds. [provided by RefSeq, Jul 2008] (NCBI Entrez Gene Database, 2949)
Link: https://ncbi.nlm.nih.gov/gene/2949
Set type: gene perturbation
Association: gene-gene associations by differential expression of gene A following perturbation of gene B
Measurement: gene expression by L1000 assay

Increased expression (249):
SPINK1, CDCA4, CXCL14, SDC2, GRIA2, RNASE1, TLCD3A, TFF3, PTCH1, ENPP2, TPSAB1, OLFM4, HMGCS2, CSRP3, SAP30, PDGFC, SELENOP, RELB, TMEM176B, CTSZ, SLC26A3, NTRK2, CPA3, SFTPB, PLPP3,
MGP, KIF20A, ADAMDEC1, PCNA, HNMT, FABP1, PTP4A2, HMGB1, PSD3, TSPAN8, ACTB, GOLM1, HEPH, EIF5B, SOX9, TNFAIP6, MAPKAPK5, CTNNAL1, SIRT3, TYMS, SMAD7, FOXF1, SLC38A1, AOC1, GNAS,
SATB2, BMP2, ACSL5, TXNDC9, SERPINA1, IGFBP5, CD320, LRIG1, INSR, CCP110, PHACTR2, SKP2, CCL13, FUCA1, GNA11, KRAS, PMP22, HSD17B2, SLC24A3, SPRY2, EVA1B, TPBG, MAPK6, UAP1, TLR4,
LMO3, CA2, ADGRL3, NECTIN3, APLP2, CA12, ID2, AGR2, ENOPH1, EPS8, ABAT, CHKA, CLEC3B, SLC20A1, C2CD5, NAP1L3, KCTD5, GATM, TMEM176A, OLFM1, ANP32B, SUV39H1, ABHD3, RAB23, SLC16A1,
DEFA5, KBTBD11, CNOT7, COL6A2, SLC75A1, HPGD, LPAR1, ZBTB18, GOLIM4, CYP2B6, OLFML2B, RBM47, DDAH1, F13A1, BEX1, SLC26A2, MYH11, EIF4G1, NFASC, MT1E, GALNT12, CD209, CCL19, ARL4A, RAPGEF5,
MTF2, RMI1, COX7B, SORL1, TMT1A, CHN1, DYNLL1, MFHAS1, RXYLT1, ZG16, CBX5, MBOAT2, ZMIZ1, CEACAM5, SEC62, RASA4, MAB21L2, MFAP4, BAG2, PLBD1, MT1F, SDC4, ATP8A1, CDC20, KIF14,
IMPA2, PBK, MATN2, DNAJA3, PURA, CEP170, ANK2, TENT5A, COL6A1, NEK2, ZNF281, MEP1A, MECOM, LRP12, CHST2, SFTPA2, GAREM1, CDH17, ADCY9, PDE1A, DPYSL3, FARP1, HOXC6, FGFR3, LMNB1,
GARS1, ACTN4, ICMT, CTSE, SLCO2B1, SLCO4A1, HS2ST1, NAT1, PCP4, FBXO5, SCAMP1, TNC, KMT5B, MAEA, FRYL, RUFY3, CNR1, AMDHD2, MT1M, SLIT2, HACD3, HMGB3, AMPH, PBX1, PCDH17,
KLF7, CIT, NAA15, MEOX1, KLF5, CHPT1, KCNJ2, EPB41L4B, DPP8, SLBP, USP12P1, KRT20, PLCB4, CDKN2A, NDC80, SIAH2, PDGFD, IDE, ELP5, GABRA2, PTPRN2, FOXG1, KLF13, ATP5ME, DIXDC1,
EIF1AY, AVL9, POSTN, MT1H, LEPROT, CCNF, CLCA1, TIMP1, CCL18, TSPAN7, PPP2R2B, ANXA5, SPTLC1, NFIB, MAN2A1, NPM3, FAM13A, FAM120A, SFTPC, FKTN, KCTD9, GSPT2, CBX1, SMC2

Decreased expression (250):
S100A8, LCN2, CSTA, XIC, NPIPB3, NVL, SCGB2A1, EIF5A, SERPINB2, STK10, THBS1, S100A7, TACSTD2, THBS2, AQP3, KRT5, KRT14, CXCL8, COG7, TFPI2, SVIL, CX3CR1, VNN1, BAMBI, RGCC,
RB1, HSPA6, LPAR6, AEBP1, CAV2, GPX3, SIK1, DDIT4, RARRES2, ATF3, NRCAM, SLPI, C3, CDKN1A, ADM, CD36, KYNU, EEF1A2, KRT15, PPBP, G0S2, PERP, FRMD4B, LXN, CCN2,
KLK10, FHOD3, DNTT, ADGRG6, MYH10, ADIPOQ, ITGAM, HOXB2, CDH1, GPX1, MEF2C, CASP10, TNNC1, CRYAB, SERPINA3, COL11A1, NEFH, PRKAR2B, AZGP1, SELL, CHST15, ALDH1A3, MSMB, HSPB1, TFAP2C,
TPM4, PPP1R15A, YPEL5, DSP, ZNF652, STEAP1, EDN1, WFDC2, MUC16, DLD, KRT13, AKAP9, NAMPT, NR4A2, IFRD1, PYCARD, PALMD, KRT17, CCL20, HDAC9, PPP1R1A, SOX10, NEDD9, IFI27, PODXL,
PHLDA2, CASP2, CD200, BEX4, GUSBP3, HLA-DQA1, KRT6A, ECM1, KRT23, BPHL, CA6, PDZK1IP1, KLK5, CDK14, ZNF185, TUFT1, TARBP1, F2RL1, HOMER2, TSPAN13, RNF125, FOSL2, HOMER3, SLC15A2, PEG10,
PPFIBP1, VTCN1, SP140L, S100A9, CD52, CES1, MB, CKM, ADA, CSRP2, ANXA9, RCBTB2, IER3, TRMT2B, CEMIP, BTG2, SERPINA5, GADD45A, SFRP4, IFI6, KLK8, MMP11, IFI16, OCRL, IL1B,
HMOX1, LMCD1, MPHOSPH8, AQP9, IRS2, RIPK4, CAMK2N1, GIMAP4, DEGS1, RARRES1, MME, PXDN, SDC1, WDR26, IGLL1, TPM2, CDH3, KLK7, RAB11FIP1, GAS1, MCAM, ACP3, COL4A5, GJA1, POLR2D,
FILIP1L, MYO1B, DEFB1, CAST, ISG20, SNCA, TRIB2, JAK1, GNA15, PLIN1, TRIM16, GYPC, AKAP12, SORBS1, SLC47A1, IL1RN, FBXO28, TRIP6, CCN5, MSRB2, CAV1, SERPINB3, DNAJB1, PLK2, LGALS9,
PACSIN2, VLDLR, SLC25A14, CD300A, SCGB1D2, NID2, PIEZO1, NOX4, UBFD1, DMTF1, SMPX, TAF10, NCF2, CHAC1, JUP, SOX17, NRIP3, FOSB, MEIS1, PIK3CD, NAGK, GMPR, SSR3, OPN3, MLLT11,
P4HA2, ST6GALNAC2, FXYD3, INHBA, DEPP1, CALML5, BCL11A, STX7, MDK, COL10A1, BLNK, SERPINB1, GPC1, H2BC5, KLK3, SERPINB6, AMPD1, GSAP, PSMB9, TBC1D9, PRG2, HLA-DRB1, UROD, TLK2, ACTA2
